Organism: Mus musculus
Source: Enrichr library RNAseq Automatic GEO Signatures Mouse
Set type: genes differentially expressed between conditions of a GEO RNA-seq study

Up-regulated or higher (250):
Pisd-ps1, Zfp568, Utp14b, Pik3c2a, Abca5, Acsl3, Gm2004, Tmem164, Chmp1b2, Cdk5rap2, Vhl, Gpr37, D430041D05Rik, Tmem255a, Zfp689, Agtr1a, Zscan20, Csprs, Paip2b, Shisal1, Egr2, Lnpep, Pbk, Ntn4, Nim1k,
Taf5, Emb, Rad54l, Mmgt1, Gm14295, Hapln1, Ighm, Elavl2, Eya4, Cxcr4, Galnt2, Syt10, Ubl4a, Mki67, Dyrk3, Pola1, Resf1, Cdkn1b, Hmbox1, Igkc, Tex261, Satb2, Abcd2, Ezh2, 1700066M21Rik,
Phtf2, Dcc, Gper1, Megf9, Ntn1, Hey1, Alg13, Afg2a, AI987944, Mfng, Ccna1, Lef1, Pot1a, Ugt8a, Itgbl1, Tmem178b, Pcdhga7, E130114P18Rik, Polh, Hnrnpf, Npm3, Vav2, Ssx2ip, Gm4631, Pcdha1,
Cdh22, Cfap43, Slc16a6, Ibsp, 2810025M15Rik, Bard1, RP24-77E13.4, Megf10, Gm20482, Twist1, Odc1, Lgi4, 2810047C21Rik1, Tex30, Gatad1, Masp1, Adgrg1, Hjurp, Cd1d1, Gm14391, Mad2l1, Tedc1, Amot, Abhd2, Haspin,
Ttc21b, Kif19a, Gabra2, Nrk, Il17rd, Kcnf1, Smarcad1, Grb14, Nt5c3, Trmt112-ps2, Ephb6, Pdzrn4, Mesd, Gm17131, Ppic, Sesn3, Pcdhb10, Ier5, Fgf14, Tmem107, Gm14296, Twsg1, Enpp1, Kif21a, Btg2,
Ccl19, Emc3, Sectm1a, Emd, Clvs1, Hes6, Esyt2, Trim59, Gm45140, Mmp17, Atrip, Gm11478, Rpl34-ps1, Prdx4, Ighg2c, Alpk1, AC125149.3, Tfap2d, 1110032F04Rik, Gm20517, Slc44a5, Kctd12, Esr1, Slc13a5, Shisa3,
Gm14288, Cebpg, Thap12, Plxnd1, Ncapd2, Prnp, BC023829, Casp2, Cpap, Lonrf3, Dnah6, Pabpc1, Slitrk2, Diaph3, Gm6981, Brd8, B4galt5, Pou4f1, Dlx4, Zfp973, Gxylt1, Ermp1, Pcdha12, 5033404E19Rik, Ftl1-ps1,
Tk1, Ints13, Pcdh18, Rbbp8, Abhd15, Pcdh10, Psat1, Cep76, Edem1, Tyms, Pzp2, Sfmbt2, Igsf3, Sntg1, Adam12, Fzd3, Sgce, Slc37a3, Ftl2-ps, Gpc4, Gm14419, Cenpq, Cntrob, Nkain4, Ifi27,
Morc4, Cenpo, Pax5, Pyroxd1, Itga4, Slc9a8, Hs6st2, Ftl1-ps2, H1f0, Ercc6l, Cyp39a1, Gabra4, Gm26992, Chst5, Nfia, 1700025G04Rik, Spn, Sass6, Tesmin, Haus4, Kdm3a, Klhl25, Hmx2, Asrgl1, Klhl7,
Gm12947, Arpp21, Ppp2r5a, Ssr2, Neurod6, H3f3b, Rerg, Creg2, Ar, 2210418O10Rik, AC149090.1, Rragb, Golt1b, Dll4, Gm10557, Cemip2, Drc1, Atf5, Sec22c, Ighg2b, Ssr3, Irx2, Sec11c, Eed, Txlng

Down-regulated or lower (250):
2510009E07Rik, 4833420G17Rik, A930004D18Rik, Abat, Abcc4, Ablim2, Abtb3, Acads, Acap3, Ace, Acot6, Acp3, Acta2, Adam8, Adamts3, Adora2b, Aebp1, Agap2, Ahnak2, Ak1, Akr7a5, Aldh2, Aldoa, Alox5, Als2cl,
Angptl2, Ankrd10, Ankrd45, Arhgap23, Arhgef25, Arhgef4, Arrdc1, Asic2, Atad3a, Atosb, Atp1a3, Atp6v1g2, Azin2, B3gat1, B3gnt5, Baiap3, Bend6, Bex1, Bex4, Bfsp2, Bmerb1, Bnc2, Btbd2, Cacng3, Cadm2,
Camk2b, Camk2n1, Camkv, Camsap3, Camta1, Cbarp, Cbr1, Celf4, Chchd10, Chst9, Ckmt1, Clvs2, Cnrip1, Col12a1, Coro2b, Coro6, Cplx3, Cpne7, Ctsf, Cttnbp2, Ctxn1, Cyp4f17, Dact2, Dcaf12l1, Dhcr24,
Dhrs1, Dhrs3, Diras2, Dlg2, Dlg4, Dnm1, Dtx1, Dusp22, Dusp26, Dusp5, Ece1, Eef1a2, Ehd4, Enho, Entrep3, Epha6, Eps8l1, Errfi1, Fam110b, Fhit, Flrt3, Fn3k, Fndc10, Ftl1, Gale,
Gas6, Galt, Gm10340, Gm2974, Gm3095, Gm3373, Gm5796, Gm8108, Gne, Gp1bb, Gpnmb, Gpr22, Gramd2a, Grb10, Grb7, Grem1, Gria3, Gsto1, Hba-a1, Hba-a2, Hmga1b, Ica1l, Icmt, Igdcc4, Impact,
Inha, Isyna1, Itm2c, Jph3, Jph4, Jund, Kcna6, Kcnab3, Kcnh2, Kcnip4, Klhl21, Krt1, Letm2, Lgals3, Lilrb4a, Lilrb4b, Lman1l, Lmna, Lmtk3, Lratd1, Lrrc47, Man1c1, Mapre3, Mast1, Lpcat4,
Metap1d, Mgll, Micall2, Mmp15, Nanp, Nek3, Nlk, Nol9, Npepl1, Nrsn2, Nrxn3, Nt5e, Nwd2, Osbpl5, Pank4, Panx2, Pag1, Pcbp3, Pcdhga12, Pde4a, Pdlim7, Pdxk, Pgm2, Phactr2, Phlda3,
Phyh, Pithd1, Plcb1, Plch2, Plekha1, Plekhn1, Plppr3, Plvap, Pm20d1, Ppp1r1a, Prxl2b, Ptprn, Pygb, Rab3a, Rab43, Rapsn, Rere, Rgs17, Rgs4, Rit2, Rnasel, Rnf208, Rnf223, RP23-253I14.4, Rtkn,
Rtn4rl1, Scel, Selenbp1, Sema4g, Sema5b, Sgk1, Sh2d1a, Slc16a11, Slc1a1, Slc25a1, Slc25a22, Slc32a1, Slc46a1, Slc6a13, Smarca1, Smarcd3, Smim14, Sprn, Srebf1, Stac, Stc1, Steap2, Stx3, Syt17, Tagln,
Taok3, Tceal8, Tcn2, Tcp11l2, Them4, Thra, Tkt, Tmem102, Tmem169, Tnfaip8l3, Trim9, Tspoap1, Tspyl3, Tubb2b, Tubb3, Tubb4a, Ulk3, Vsnl1, Vstm2a, Ypel3, Ypel4, Zcchc12, Zdhhc1, Zfp853, Zfpm2

Gene set: Chx10-Cre Rb1 P107 Hells GSE143732 1
Study: GSE143732
